Aliskiren_LS 180
Homo sapiens, Harmonizome dataset Tahoe Therapeutics Tahoe 100M Perturbation Atlas

Aliskiren perturbation in LS 180 cell line (Tahoe Therapeutics)

Set type: drug perturbation
Association: gene-drug perturbation associations by differential expression of gene following drug perturbation
Measurement: gene expression by RNA-seq

Increased expression (100):
HSP90AA1, KRT8, SLC12A2, FAT1, GMDS, MUC6, VCL, CEMIP, POTEF, RPS12, LOC102724023, CD55, TBC1D8, NALF1, CTNNB1, ANTXR2, CADPS, RPL3, VEGFA, PDLIM5, MAML3, CENPF, RPS2, VMP1, NFAT5,
FHIT, MYO1E, ASPH, PELI1, SLCO1B3-SLCO1B7, TNS4, CATSPERB, MGST1, PDE4D, PTPRK, MYH9, GPHN, PPP3CA, ZFP36L1, ATP2A2, B4GALNT3, TCF7L2, PDE10A, MCL1, PSD3, MUC13, CYP3A5, LAMA4, USP53, EEF1A1,
RPS8, ALCAM, SAMD5, RCOR1, HSPA8, ARHGAP26, MUC5B, NAB1, DIAPH3, APLP2, HIVEP2, CMIP, EGFR, ECT2, RPL23, RPL37A, PNN, PTPRG, ETV6, SYNE2, DCBLD2, SOX9, NRXN3, ROCK2, LURAP1L,
TPM1, ITGA6, LRBA, SFPQ, AREG, PCBP2, RAD51B, NPSR1, ENO2, TACC2, UACA, EXOC6B, NOSTRIN, AHCYL2, TPM3, MACF1, TUBB4B, WWOX, FOCAD, PHLDA1, SIK3, UQCRB, HMGN2, NHERF1, ANKRD12

Decreased expression (100):
HSPA5, HSP90B1, GAPDH, PTMA, P4HA1, ANXA2, KDM3A, PABPC1, CANX, GFPT1, FAM13A, WDR45B, EZR, EIF1, S100A6, RAB1A, SEC31A, HSP90AB1, AHNAK, AGR2, HDLBP, ARF1, PGK1, KRT18, LOC112694756,
LDHA, MBNL2, KIF5B, ESYT2, HSPD1, GOLGA4, ERO1A, ONECUT3, H1-0, BTBD9, TAF1D, EPCAM, RBM39, TPM4, NFIA, GDF15, TMSB10, ARHGAP5, MON2, TMEM123, TXNIP, ARL6IP1, EREG, LMO7, EMP1,
SHROOM3, RRBP1, SLC7A11, OGA, DLG1, NPM1, TNFRSF10B, RPLP0, RAD21, UBE2B, PIGR, GPRC5A, ANXA1, EXOC1, GARS1, GREB1L, BTG1, LCORL, NCOR1, MAP3K2, FHIP1A, ZFAND3, RLF, COPB1, SLC25A36,
NPEPPS, RPS6, RAB6A, LMAN1, GCC2, YWHAZ, RPS6KA5, IARS1, TAX1BP1, FERMT1, PHKB, MARK3, MXI1, SBF2, VDAC1, BZW1, ARFGEF2, BACE2, KDM7A, UBC, ZNF292, AP3B1, CCNI, KLF6, ACTN4
